# GSE202434,GSE202438 3 V 14 TALAZOPARIB HUMAN

Organism: Homo sapiens
Source: Enrichr library RummaGEO DrugPerturbations 2025
Set type: genes differentially expressed after treatment with a drug or compound
Resource: https://rummageo.com/

Up-regulated or higher (676):
AADAC, AASS, ABCA2, ABHD4, ABLIM3, ACSL5, ACTMAP, ADAM15, ADAM8, ADAMTS10, ADAMTS12, ADAMTS14, ADAMTSL2, ADAMTSL4, ADAP1, ADGRE2, ADGRL1, ADRA1D, AGRN, AIF1L, AK5, AKR1B10, AKR1C3, ALDH2, ALDH3A1,
AMIGO1, AMPD2, ANGPT4, ANKH, ANKLE1, ANKRD1, ANKRD13B, ANKRD18B, ANKRD30B, ANXA10, ANXA3, ANXA8L1, APBB1, APCDD1L, APOBEC3C, APOL1, APOL3, AQP3, ARAP3, AREG, ARG2, ARHGAP39, ARHGDIB, ARHGEF1, ASIC1,
ASPHD2, ASPNAT, ASS1, ATP13A1, ATP13A2, ATP1A3, ATP1B2, ATP2B4, ATP6V0A4, AZIN2, B3GAT1, B4GALNT3, BACE2, BAMBI, BATF, BCAM, BCKDHA, BCL11B, BCL3, BDH1, BDH2, BDKRB2, BEND5, BICRA, BMP1,
BMP4, BMP7, BRINP1, BTN3A2, BTN3A3, C11orf21, C1QTNF1, C1R, C1S, C2CD2L, C3, C3orf80, C4A, C6orf141, CA9, CACNA2D3, CACNA2D4, CACNG6, CADM4, CALB2, CALHM3, CAMK2B, CAMK2N1, CAMKV, CAMSAP3,
CARD11, CASP1, CASP10, CCAR2, CCDC102B, CCDC136, CCDC190, CCDC3, CCDC33, CCDC69, CCDC71L, CCDC80, CCN3, CCNK, CD58, CD74, CDC25A, CDC25B, CDK18, CDKN2A, CDKN2B, CEBPB, CERCAM, CFB, CFH,
CFI, CGREF1, CHI3L1, CHL1, CHPF, CHRNA9, CHST1, CIITA, CISH, CKAP4, CLASP1, CLDN11, CLDN2, CLPTM1, CLSTN3, CLUH, CMKLR1, CNIH3, COCH, COL13A1, COL17A1, COL1A1, COL27A1, COL3A1, COL5A3,
COL6A1, COL7A1, COLEC10, COPS3, COQ8A, CPA1, CPA4, CPE, CPVL, CPZ, CRACR2A, CREB3L1, CREB3L3, CREG1, CRISP3, CRYBA2, CST4, CTDSPL, CTHRC1, CTPS2, CTSC, CXCL12, CXCL16, CYBRD1, CYGB,
CYP11A1, CYP2S1, CYP4V2, DCAF4, DCN, DGKG, DGLUCY, DHRS2, DHX30, DHX38, DIO2, DIRAS3, DLGAP4, DMBT1, DMTN, DNAAF11, DNAH2, DNAJC12, DNAJC22, DNM1, DOC2A, DOCK6, DPF3, DPYSL3, DUSP10,
DUSP2, DUSP4, DYSF, EBF4, ECM2, EDC4, EFNA5, EFNB1, EGLN3, EGR1, EHD2, ELOVL6, ENG, ENOX1, EPB41L1, EPCAM, EPHB6, EPHX4, EPOP, ERCC2, ERICH5, ERVMER34-1, ETV4, EVA1A, EVI5L,
EXOSC6, EXT1, F8A2, F8A3, FAM20A, FAM86B1, FAM9B, FARSA, FBLIM1, FBRSL1, FBXO32, FBXO39, FCMR, FCRLB, FGF1, FHL5, FHOD1, FLNC, FOLR2, FOS, FOSB, FOXO6, FOXP1, FYN, GAA,
GABRE, GALNT14, GALNT6, GALNT9, GAP43, GATA3, GATA6, GBP2, GCNT1, GFI1, GFOD1, GFPT2, GFRA3, GGT7, GJA1, GLB1L2, GLDN, GNG2, GNG4, GOT2, GPC1, GPR132, GPR15, GPSM1, GPT2,
GRAMD1B, GRPR, GSTM1, GTPBP3, GYG2, GYS1, HAPLN1, HBE1, HCN2, HERC6, HIC1, HLA-DMA, HLA-DMB, HLA-DPA1, HLA-DQB2, HLA-DRA, HLA-DRB1, HLA-DRB3, HLA-DRB5, HNMT, HOXA10, HOXA11, HOXA3, HOXA9, HPDL,
HR, HSD11B2, HSPA5, HSPB8, HTR7, HTRA3, HYAL3, ICOSLG, IDO1, IFI16, IFI44, IFI44L, IGFBP1, IGFBP3, IGFBP4, IGSF10, IKBKE, IL17D, IL1B, IL27RA, INAFM2, INPP5J, INSM1, INSR, IRF2BP1,
IRX3, IRX5, ITGA7, ITIH4, ITPK1, JPH1, KATNB1, KCNH2, KCNK1, KCNK5, KDELR1, KIF7, KIFC3, KIRREL3, KLHL26, KLRC2, KLRK1, KRT7, LAIR2, LAMA4, LAMB3, LAMP5, LAPTM5, LARGE1, LARGE2,
LETM2, LGALS12, LGALS3BP, LIAT1, LIPE, LMNB2, LOC102724023, LOXL3, LRFN1, LRP3, LRRC8E, LSP1, LTBP3, LTBR, LUM, LUZP2, LYPD6, LYPD6B, M1AP, MACROH2A2, MAL2, MAN2B1, MAP1S, MAP2K7, MAP3K7CL,
MAP6, MAPKAPK3, MAPT, MARCHF3, MARCKS, MARK4, MATN2, MDFI, MED15, MED25, MEGF8, MEST, MFSD2A, MGP, MGST1, MID1IP1, MILR1, MIMS2, MINDY4, MLC1, MLKL, MLLT1, MLLT3, MOCOS, MOGS,
MOK, MPP3, MRGPRF, MTURN, MUC5AC, MYBBP1A, MYRF, NAA80, NACAD, NACC1, NBEAL2, NCAM1, NCOR2, NCS1, NDP, NDRG2, NEURL1, NLRC5, NLRP1, NOB1, NOVA1, NOX3, NR1D1, NSMF, NTF3,
NUMBL, NUP210, NXPE4, OAF, OBSL1, OLFM1, OR2T8, OSBPL6, OXSM, P2RX5, PALD1, PANX2, PARVG, PCED1B, PCYOX1L, PDCD1LG2, PDE1A, PDE4D, PDGFRA, PDLIM4, PECAM1, PGAP1, PLAAT5, PLAT, PLAUR,
PLD3, PLD6, PLEC, PLEK2, PLEKHA4, PLEKHA6, PLOD3, PLTP, PLXNA2, PLXNB1, PNPLA4, PPM1K, PPP1R13L, PPP1R37, PPY, PRICKLE2, PRMT2IP, PRND, PRNP, PROM1, PROSER2, PRR5L, PRSS2, PRSS21, PRTFDC1,
PRUNE2, PRXL2B, PSAPL1, PSMF1, PTGES, PTGFRN, PTGIS, PTPRR, PVR, PXMP2, PYGL, PYROXD2, QSOX1, RAB27A, RAB36, RAB38, RAB3A, RAB7B, RAC2, RASA4, RASL10B, RASSF2, RBM47, RBMS3, REEP4,
REPS2, RERG, RFLNA, RFX2, RFX8, RGS1, RGS16, RGS2, RGS3, RGS7, RHOBTB2, RIN3, RINL, RIPOR1, RLN2, RNF157, RORA, RPE65, RRBP1, RUNX3, SAPCD2, SARDH, SBSPON, SCAF1, SCAP,
SCARA3, SCARF2, SCG2, SCN5A, SCRIB, SDR42E1, SEL1L3, SELENOP, SELL, SELPLG, SEMA3B, SEMA6B, SEPTIN4, SERPINA1, SERPINA5, SERPINE2, SERPINF1, SERPINH1, SEZ6L2, SFRP5, SFXN3, SH3BP1, SH3TC1, SIX2, SIX3,
SLC12A4, SLC12A8, SLC16A9, SLC17A9, SLC1A3, SLC1A5, SLC1A7, SLC20A1, SLC25A23, SLC25A25, SLC27A2, SLC2A3, SLC35C1, SLC35E4, SLC37A2, SLC38A5, SLC39A8, SLC43A1, SLC43A3, SLC6A8, SLC9A5, SLC9A9, SMARCA4, SMIM29, SMOX,
SMPD3, SNAP25, SNTB1, SORBS3, SORCS2, SOX12, SPARC, SPATA2, SPEG, SPOCD1, SPTB, SPTBN2, SRGN, SRPX, SRPX2, ST18, ST3GAL5, ST3GAL6, STRA6, SULF1, SULF2, SYT12, SYT13, SYTL4, TAMM41,
TBC1D3D, TCF21, TCIM, TCN1, TENT5A, TEX101, TGFB1, THBD, TIMP2, TIMP3, TIMP4, TINAGL1, TKT, TMEM156, TMEM168, TMEM200A, TMEM229B, TMEM37, TMEM59L, TMEM98, TMT1A, TNFSF10, TNFSF18, TNFSF4, TNN,
TNS4, TNXB, TPD52L1, TRABD2A, TRIM15, TRIP6, TRPV4, TSHZ2, TSKU, TSNARE1, TSPAN2, TSPAN6, TSPAN8, TSPAN9, TTC7A, TTLL12, TUSC3, TXNIP, UBA7, UBE2L6, ULBP2, UNC13D, USP2, USP20, UST,
UTS2, VAC14, VCAM1, VIPR1, WNK2, WSCD1, XRCC1, YTHDF1, ZBTB47, ZC3H3, ZCCHC18, ZCCHC24, ZDHHC11, ZFPM1, ZHX2, ZNF141, ZNF219, ZNF362, ZNF470-DT, ZNF574, ZNF618, ZNF671, ZNF703, ZNF853, ZNF883,
ZSWIM9

Down-regulated or lower (562):
A4GNT, AADAT, AAGAB, ABCC2, ACP7, ADAMTS1, ADAMTS18, ADM, AFAP1L1, AFAP1L2, AGR2, AGTR1, AKT2, ALDOC, ALPG, ANXA2, AP1S3, ARHGAP4, ARHGEF35, ARHGEF5, ARHGEF6, ARL4C, ARMCX2, ARSI, ATG10,
ATG5, ATP2A3, ATP8B3, AVPR2, B3GALT4, B3GNT7, BAIAP2L1, BARX1, BARX2, BASP1, BBIP1, BCAS1, BCL2A1, BCL2L10, BEGAIN, BICDL1, BIRC3, BMP5, BMP6, BNIP3, BTNL9, C1QTNF12, C2CD4C, C2orf76, C8orf88,
CA4, CA8, CABCOCO1, CABYR, CACNA1B, CACNA1D, CACNA1G, CACNA1H, CACNG4, CACNG7, CADPS2, CALCRL, CAPZB, CARD18, CBFA2T3, CBLN2, CCDC150, CCDC8, CCDC89, CCDC90B, CCDC92, CCL2, CCM2L, CCN5, CCNDBP1,
CD24, CD47, CD59, CD70, CDH11, CDH15, CDH18, CDKL2, CDPF1, CDX2, CEND1, CENPVL3, CEP20, CEP43, CEP57L1, CEP70, CERKL, CES1, CES4A, CFAP58, CHAC1, CHD6, CHDH, CHEK2, CHRM4,
CHRNA4, CHRNB1, CLDN7, CLSTN1, CLVS2, CNRIP1, COL11A1, COL26A1, COL5A2, COL6A2, COPS5, COXFA4L3, CPEB1, CPM, CPPED1, CRABP2, CRACR2B, CSDC2, CSPG4, CSRP1, CTSH, CUEDC1, CUTC, CUX2, CXCL1,
CYB5R2, CYP24A1, CYP26C1, CYP27C1, CYS1, CYSTM1, DENND2D, DEPP1, DHX32, DIO3, DIPK1C, DIRAS1, DLGAP1, DLL3, DMAP1, DNAH5, DNAI1, DOC2B, DPH6, DPYSL4, DRC10, DRC8, DRD2, DSC3, DTNB,
DUSP22, DYRK1B, ECEL1, ECHDC3, EEF1AKMT2, EEPD1, EFCAB13, EFCAB8, EFEMP1, EFHD1, EGFLAM, EID2, EID2B, EID3, ELAC1, ELF3, ELFN1, ELMOD1, EML1, EOMES, EPB41L4B, EPHA7, EPS8L2, ERV3-1, ESX1,
EYA1, F11R, FA2H, FAAP100, FADS2, FAM110B, FAM174B, FAM43A, FANK1, FBLN1, FBXO17, FBXO27, FBXO6, FCGBP, FGF11, FGFR2, FHL2, FIBCD1, FKBP1B, FMN2, FOXA2, FZR1, GAB3, GABRB1, GARIN2,
GATA5, GCNT2, GDA, GDE1, GDF10, GJB2, GLIPR1L2, GNA15, GNB4, GPER1, GPIHBP1, GPRIN2, GRAMD2A, GRHL3, GRIP2, GRK1, GSN, H2AC4, H2AC6, H2BC12, H2BC4, H3C7, HAP1, HAPLN3, HBQ1,
HDAC9, HES2, HFE, HHIPL2, HILPDA, HMOX1, HMX2, HMX3, HOXB13, HOXB4, HOXB6, HOXB8, HOXC10, HOXC11, HOXC12, HOXC13, HOXC6, HOXC9, HOXD1, HOXD3, HOXD4, HOXD8, HSD17B8, HSFX1, HYLS1,
ID3, IDH2, IDI1, IGF2BP1, IL17RB, IL34, INTS6L, IQUB, ITGB4, ITPRIPL1, JAM3, KCNJ2, KCNK3, KCNMA1, KCNQ5, KCTD14, KDF1, KIF1A, KIF20B, KIF26A, KLHL14, KMO, KPNA7, KRABD2, KRT15,
L3MBTL4, LAMC3, LDHB, LGALS8, LIN28B, LINGO1, LLGL2, LNX1, LOC102724652, LPAR6, LRFN5, LRRC14B, LRRC20, LRRC28, LTB, LXN, LYNX1, MAGED4, MAGEH1, MALL, MAP3K10, MAP3K14, MAPK8IP2, MCMDC2, MCTP1,
MDGA1, MED29, MEDAG, MEF2C, MFAP2, MFAP3L, MFGE8, MICB, MLF1, MMP14, MMP16, MMP2, MMP7, MOCS1, MOSPD1, MRAP2, MRPS10, MST1R, MUC3B, MX2, MXRA8, MYEOV, MYH14, MYPN, NABP2,
NAP1L2, NAP1L5, NEBL, NECAB1, NEK11, NEK3, NEU4, NGRN, NHLRC4, NKAIN2, NKAIN4, NOL4, NR2C1, NRG1, NRG2, NTAN1, NTN1, NXPH2, OAZ2, OCLN, ODF2L, OIP5, ONECUT3, OPRD1, OR2A7,
OSTM1, OVOL2, OXTR, PACRG, PADI2, PAF1, PAX2, PCDH18, PCDH20, PCDH9, PCDHA11, PCDHA12, PCDHB3, PCTP, PDE10A, PDE6B, PEMT, PERP, PF4V1, PHETA2, PKIA, PLAAT1, PLAGL1, PLAU, PLCE1,
PLCH2, PLCXD1, PLEKHB1, PLEKHG2, PLEKHH2, PLPPR3, PLSCR2, PNLDC1, POPDC1, POPDC3, POTEF, POTEI, PPFIBP2, PPM1E, PPP1R1B, PPP2R2C, PRAME, PRDM16, PRR35, PRSS22, PSMC4, PTK6, PTPN6, PTPRH, PTPRS,
PXDN, PYCARD, RAB39A, RAB39B, RAB6B, RAD21L1, RAP1B, RAPGEF3, RASGEF1A, RASL11A, RASSF4, RBM24, RET, REXO2, RGPD1, RGS20, RHOD, RIGI, RIMKLA, RIPPLY2, RNF180, RNF182, RNLS, ROBO1, RTKN2,
SAMD4B, SARM1, SCAND3, SCNN1B, SCNN1G, SCUBE3, SDC1, SDK2, SEC14L4, SEMA4B, SERPINI1, SFRP1, SHH, SHOX2, SLC16A14, SLC16A2, SLC26A11, SLC29A1, SLC35F3, SLC47A1, SLC5A5, SLC6A17, SLFN13, SLIT3, SLITRK5,
SMAD4, SMIM14, SNAP91, SNCA, SNX24, SNX3, SNX7, SOAT2, SOCS2, SOX21, SPECC1, SPINT2, SPOCK2, SPOCK3, SPSB1, SPTSSB, SQOR, SSC5D, ST8SIA6, STAC, STAT5A, STC2, STOX2, SUPT5H, SUSD2,
SYCP2L, SYT9, TAF12, TBC1D30, TBX1, TBX18, TCEAL1, TDRD5, TDRP, TENT5B, TENT5C, TEX30, TFPI2, THNSL2, THSD7A, THY1, TLL1, TMBIM4, TMEM126B, TMEM14A, TMEM220, TMEM255B, TMEM26, TMEM278, TMEM41B,
TMEM47, TMEM9B, TMPRSS2, TNFRSF11A, TNNT3, TOX2, TP53TG3F, TPM1, TPSG1, TRAF1, TRAM1L1, TRHDE, TRIP4, TRNP1, TRO, TSPAN1, TSPAN13, TSPAN15, TSPAN5, TSPYL5, TSTD1, TTC12, TTLL9, TWIST2, UPK1B,
USP51, VEGFC, VIM, VWA1, WBP1L, WNT10A, WNT5B, WNT9A, WSB2, XKR7, XKR9, YBX2, ZBED5, ZC3H12B, ZFAND6, ZFP2, ZMAT1, ZNF117, ZNF195, ZNF287, ZNF365, ZNF439, ZNF449, ZNF487, ZNF513,
ZNF518B, ZNF546, ZNF568, ZNF582, ZNF626, ZNF780A, ZNF793, ZNF804A, ZNF813, ZNF84, ZNF879, ZSCAN23

Study: GSE202434, GSE202438
